Organism: Homo sapiens
Source: Enrichr library LINCS L1000 Chem Pert Consensus Sigs
Set type: genes differentially expressed after treatment with a drug or compound
Resource: https://maayanlab.cloud/sigcom-lincs/#/Download

Up-regulated or higher (243):
ABCA8 ABCB1 ABCC5 ABCG2 ACAT2 ADA ADGRL4 ADH1C ADIRF ADO ADRB2 AHNAK AKAP12 ALDH1A2 ALDH1A3 ALDH3B2 ANXA2 ANXA6 AOC1 AP2B1 APBB2 APOB AREG ARHGAP29 ASPN
ATP8B1 B4GALT6 BAALC BCHE BICD1 BID BLNK BPIFA1 C4BPA C9 CAB39 CALD1 CAND1 CCDC47 CCL2 CCN1 CCT2 CD93 CD99 CDC7 CDH2 CES1 CHEK1 CIAO3 CLEC11A
CLU CMTM6 COBL COL14A1 COPS7A CPS1 CPT1A CRABP1 CRP CSRP1 CSRP2 CXCL12 CXCL8 CYCS CYP2C18 CYP2C8 CYP3A5 DHRS2 DLST DMD DNAJC7 DNTT DUOX2 ECM1 EDNRB
EFNA1 EGR2 EHD3 ELK3 ELOVL2 EMP1 EMP2 ESR1 F2R F2RL1 FABP1 FBXO11 FGFR4 FHL1 GAL GBA3 GGCT GOLGA8A GPD1L GPER1 GPM6B GPX7 GRAMD1C GREB1 HBB
HEATR1 HMGN1 HOPX HPRT1 HYAL1 IFI16 IFI27 IGF1 IGF2BP3 IL6ST ITGA6 ITGB1BP1 JPT1 KLF6 KRT13 LGALS1 LGALS3 LMO2 LPP LSM5 MAB21L2 MACF1 MAGED2 MAGI1 MAOB
MATN2 MCL1 MELK METRN MMP16 MSANTD2 MT1E MT1F MT1G MT1H MT1HL1 MTUS1 MYO1B NAT1 NEFH NGLY1 NME4 NMU NOTCH2NLA NPIPB3 NPTX2 NRCAM ODC1 OGN PAH
PDLIM3 PDLIM4 PDZK1 PIGF PJA2 PLAC8 PLAU PLEKHF2 PLK1 PLP1 PNMA8A POLG2 PRR11 PTN PUDP PVALB RAD23B RAD51AP1 RAD54B RAMP1 RBM5 RBP1 RCN2 REEP1 REG3A
RELN RGS2 RIOX2 RPL39L RUFY2 RUFY3 S100A8 S100B SACS SAMD4A SCAF4 SCG5 SCRG1 SDF2L1 SERPINB6 SERPINF1 SERTAD2 SFRP4 SGK1 SHCBP1 SKAP2 SLC4A4 SLC6A1 SLIT2 SMC1A
SNRK SNRNP25 SORD SORL1 SPINK2 SPON2 SRGN SRPX2 ST6GAL1 STEAP1 STON1 STUB1 TAC1 TFF1 TFPI TGFBR2 THBS4 THSD7A TIAM1 TM9SF3 TMEM50B TMSB15A TMT1A TRAPPC3 TSPAN13
TSPAN7 TUBB2B U2AF1 UBE2E1 UGCG UGT2B15 UGT2B4 VAMP8 VCL VPS13C ZBTB20 ZFC3H1 ZIC1 ZNF107 ZNF160 ZNF185 ZNF721 ZW10

Down-regulated or lower (247):
IFITM1 PLPP2 NVL TMEM176B IL21R PIP AIM2 PSEN1 CXCL13 PDGFC FOXG1 CD40 CFD PON3 SOCS1 NACC2 MEIS1 CST4 GRN CEBPB PLAAT4 RBM3 STIMATE CXCL10 COPG1
TM9SF4 MUC5B GJA1 CHI3L2 EPB41L3 NUAK1 PSMF1 SPAG1 DHDDS DNMT3A PRKCI SAMSN1 GNA11 CCL19 KRT6A ADCY1 APOBEC3G COL6A2 EPHX1 NDN ENC1 DLK1 ANOS1 KCNN4 EREG
RNASE6 LMO3 NUSAP1 MALL GREM1 VEGFA PLD3 ABCC3 TFPI2 CAMSAP2 VLDLR ORC1 ALDH2 ZBED1 TMEM45A TGFA FBN2 CD86 BASP1 CXCL11 CFB CYTIP AMPD3 NXN SLC26A2
PSG5 PRKCZ SSR4 BCAM LTF C2 CITED2 DYNC1I1 KDM5D ADAMDEC1 SMPDL3A KRT16 RPS4Y1 LIMD2 FOXA2 CD4 CHST1 MBOAT7 CKB ITGAM SCNN1A MNDA PMM2 SPOCK1 INHBB
KRT7 SIRPA STXBP2 SEMA3C PNPLA2 IDO1 HSPA2 S100A7 S100A2 TGFB1 FN1 RBM34 CTSZ ABL1 C3AR1 PAX5 PLAUR YIPF3 SIRT3 UCP2 ADI1 ID2 DMXL2 EPS8L2 TREM1
NSFL1C CHAC1 DHCR24 GCH1 GADD45A CUL7 BRD4 RXRA RFC2 CHFR TYMP LIMCH1 DNASE2 KCNE4 KLF5 COL1A2 HNMT RNASE1 CRISP3 TLR4 LBH TNFSF10 INAVA PDE4DIP TSPAN4
CXCL9 CUEDC1 SHB SCD RIN2 EIF3H TNFAIP2 MAP7 PPFIBP2 SMG7 NOTCH3 DNAJB6 PLAAT3 CNPY3 RNF10 CACNA1A EFHD1 DDX3Y INSM1 DLX5 CST1 CSF1 CORO1A CD37 IL11
SRC RASA1 MYLK SLC25A14 TFEB SREBF1 STC1 PGD SLPI DHCR7 SPINT1 LILRB4 RND3 CHGB IARS2 MAN1C1 TNFAIP6 SLC16A1 MEST ADIPOR1 ST6GALNAC2 FCGRT IGFBP5 AMIGO2 ACSL1
CSF2RB CST2 DEPTOR RELB PPP1R1A MMP12 SH3BP4 IPO13 ID1 COQ8A CYBB CD68 FCER1G BSG NEBL FZD1 P2RY13 SLC7A7 EIF1AY MINK1 KRT23 JAG1 SLAMF8 ALOX5 MICAL2
PXN SQLE ALDH3A2 ZNF395 CEACAM1 SORT1 IDE TULP4 COL9A2 PLSCR3 PCNA CTSH INHBA DENND5A ADM NUPR1 CD14 C5AR1 FTH1 OGFRL1 PTPN22 RTN1

Gene set: Etofylline-Clofibrate
